Organism: Homo sapiens
Source: Enrichr library LINCS L1000 Chem Pert
Set type: genes differentially expressed after treatment with a drug or compound
Resource: https://clue.io/

Up-regulated or higher (66):
ACACA, ACLY, AKR1C1, AKR1C2, AKR1C3, ALCAM, ALDOC, APOD, ASNS, BHLHE40, CCL19, CHMP1B, CRISP3, CST3, CYP2B7P, DAB2, DDIT4, DHCR7, DUSP10, DUSP5, ELOVL6, FADS1, FADS2, FDFT1, G6PD,
GCLC, GPX2, GSTA4, HMGCS1, HPGD, KCTD5, KYNU, LRP10, LSS, MSMO1, MTHFD2, NQO1, NSDHL, NUPR1, PCK2, PGD, PHGDH, RARRES1, RGS1, RHOQ, SC5D, SCD, SCGB2A2, SCPEP1, SELENOP,
SERPINA1, SERPINA3, SH3BGRL, SLC7A11, SQSTM1, ST7, STC1, SULT1A1, TCIM, TCTA, TFAP2B, TFPI, TM7SF2, TMEM97, UGT2B28, ZNF586

Down-regulated or lower (40):
- CCNA2 (cyclin A2)
- MELK (maternal embryonic leucine zipper kinase)
- POLR2I (RNA polymerase II subunit I)
- SRI (sorcin)
- IGL (immunoglobulin lambda locus)
- MCM2 (minichromosome maintenance complex component 2)
- GINS1 (GINS complex subunit 1)
- UBE2C (ubiquitin conjugating enzyme E2 C)
- MUC16 (mucin 16, cell surface associated)
- PTMA (prothymosin alpha)
- CDC20 (cell division cycle 20)
- MPO (myeloperoxidase)
- TRIM2 (tripartite motif containing 2)
- HBB (hemoglobin subunit beta)
- EFEMP1 (EGF-like fibulin extracellular matrix protein 1)
- NETO2 (neuropilin and tolloid like 2)
- PBK (PDZ binding kinase)
- MYBL1 (MYB proto-oncogene like 1)
- PLAGL1 (PLAG1 like zinc finger 1)
- FANCG (FA complementation group G)
- COL3A1 (collagen type III alpha 1 chain)
- RGCC (regulator of cell cycle)
- NCAPG2 (non-SMC condensin II complex subunit G2)
- CD200 (CD200 molecule)
- GBP1 (guanylate binding protein 1)
- MCM4 (minichromosome maintenance complex component 4)
- IGKC (immunoglobulin kappa constant)
- LRRC17 (leucine rich repeat containing 17)
- BIRC5 (baculoviral IAP repeat containing 5)
- S100A10 (S100 calcium binding protein A10)
- LUM (lumican)
- ELANE (elastase, neutrophil expressed)
- PLK1 (polo like kinase 1)
- EREG (epiregulin)
- BPHL (biphenyl hydrolase like)
- TOP2A (DNA topoisomerase II alpha)
- CENPU (centromere protein U)
- NEK2 (NIMA related kinase 2)
- FRZB (frizzled related protein)
- POLE2 (DNA polymerase epsilon 2, accessory subunit)

Gene set: LJP007 HEPG2 24H-vandetanib-10
